GSE211224 2 V 0 DONEPEZIL MOUSE
Mus musculus, Enrichr library RummaGEO DrugPerturbations 2025

Study: GSE211224
Set type: genes differentially expressed after treatment with a drug or compound
Resource: https://rummageo.com/

Up-regulated or higher (89):
- Acp2 (acid phosphatase 2, lysosomal)
- Arhgap11a (Rho GTPase activating protein 11A)
- Arhgap19 (Rho GTPase activating protein 19)
- Asf1b (anti-silencing function 1B histone chaperone)
- B4galt1 (UDP-Gal:betaGlcNAc beta 1,4- galactosyltransferase, polypeptide 1)
- Bex3 (brain expressed X-linked 3)
- Capza2 (capping actin protein of muscle Z-line subunit alpha 2)
- Casp14 (caspase 14)
- Ccdc25 (coiled-coil domain containing 25)
- Cckbr (cholecystokinin B receptor)
- Cdc20 (cell division cycle 20)
- Cdca8 (cell division cycle associated 8)
- Celf5 (CUGBP, Elav-like family member 5)
- Chaf1a (chromatin assembly factor 1, subunit A)
- Chek1 (checkpoint kinase 1)
- Ciao2a (cytosolic iron-sulfur assembly component 2A)
- Cpne2 (copine II)
- Ctsk (cathepsin K)
- Cwh43 (cell wall biogenesis 43 C-terminal homolog)
- Cysrt1 (cysteine rich tail 1)
- Ddias (DNA damage-induced apoptosis suppressor)
- Elovl7 (ELOVL fatty acid elongase 7)
- Eme1 (essential meiotic structure-specific endonuclease 1)
- Erln (endoregulin)
- Espl1 (extra spindle pole bodies 1, separase)
- Fam111a (family with sequence similarity 111, member A)
- Fibcd1 (fibrinogen C domain containing 1)
- Gas6 (growth arrest specific 6)
- Gatm (glycine amidinotransferase (L-arginine:glycine amidinotransferase))
- Gtse1 (G two S phase expressed protein 1)
- H1f2 (H1.2 linker histone, cluster member)
- H2az1 (H2A.Z variant histone 1)
- Hs6st1 (heparan sulfate 6-O-sulfotransferase 1)
- Htr2b (5-hydroxytryptamine (serotonin) receptor 2B)
- Htr4 (5 hydroxytryptamine (serotonin) receptor 4)
- Igf2bp1 (insulin-like growth factor 2 mRNA binding protein 1)
- Incenp (inner centromere protein)
- Irs4 (insulin receptor substrate 4)
- Kif15 (kinesin family member 15)
- Krt20 (keratin 20)
- Lcn2 (lipocalin 2)
- Lgmn (legumain)
- Litaf (LPS-induced TN factor)
- Lrg1 (leucine-rich alpha-2-glycoprotein 1)
- Lrp10 (low-density lipoprotein receptor-related protein 10)
- Man2b2 (mannosidase 2, alpha B2)
- Mcm10 (minichromosome maintenance 10 replication initiation factor)
- Mgmt (O-6-methylguanine-DNA methyltransferase)
- Mmp12 (matrix metallopeptidase 12)
- Mrpl34 (mitochondrial ribosomal protein L34)
- Msr1 (macrophage scavenger receptor 1)
- Naa38 (N(alpha)-acetyltransferase 38, NatC auxiliary subunit)
- Ncor2 (nuclear receptor co-repressor 2)
- Nectin2 (nectin cell adhesion molecule 2)
- Nog (noggin)
- Nsf (N-ethylmaleimide sensitive fusion protein)
- Oas3 (2'-5' oligoadenylate synthetase 3)
- P2ry14 (purinergic receptor P2Y, G-protein coupled, 14)
- Parp9 (poly (ADP-ribose) polymerase family, member 9)
- Pigt (phosphatidylinositol glycan anchor biosynthesis, class T)
- Plk3 (polo like kinase 3)
- Pole (polymerase (DNA directed), epsilon)
- Psrc1 (proline/serine-rich coiled-coil 1)
- Rab15 (RAB15, member RAS oncogene family)
- Rab3b (RAB3B, member RAS oncogene family)
- Rab4b (RAB4B, member RAS oncogene family)
- Rnf19b (ring finger protein 19B)
- Rrm1 (ribonucleotide reductase M1)
- Scn1b (sodium channel, voltage-gated, type I, beta)
- Serinc2 (serine incorporator 2)
- SGO2
- Spp1 (secreted phosphoprotein 1)
- Ssu2 (ssu-2 homolog)
- St14 (suppression of tumorigenicity 14 (colon carcinoma))
- Sting1 (stimulator of interferon response cGAMP interactor 1)
- Susd2 (sushi domain containing 2)
- Svop (SV2 related protein)
- Syt11 (synaptotagmin XI)
- Syt13 (synaptotagmin XIII)
- Tgm1 (transglutaminase 1, K polypeptide)
- Tifa (TRAF-interacting protein with forkhead-associated domain)
- Timp1 (tissue inhibitor of metalloproteinase 1)
- Tk1 (thymidine kinase 1)
- Tmem37 (transmembrane protein 37)
- Ubap2 (ubiquitin-associated protein 2)
- Uhrf1 (ubiquitin-like, containing PHD and RING finger domains, 1)
- Rad51 (RAD51 recombinase)
- Zmat3 (zinc finger matrin type 3)
- Zranb3 (zinc finger, RAN-binding domain containing 3)

Down-regulated or lower (24):
Add3, Aldh2, Amigo1, Aox1, Aph1b, Btbd3, Colq, Dmd, Ednrb, Fibin, Fmo3, Fzd4, Fzd8, Gabrp, Ica1l, Klhdc1, Pde8b, Pon1, Ripply1, Scgb1a1, Snrk, Spmap2, Stard8, Zcchc24
